CRCGN015_MCF10A.TP53.M_24H:G14
Homo sapiens, Harmonizome dataset Carcinogenome Chemical Perturbation Carcinogenicity Signatures

tanespimycin 3.33 um perturbation at 24 h in MCF10A.TP53.M (Carcinogenome)

Set type: small molecule perturbation
Association: gene-small molecule perturbation associations by differential expression of gene following small molecule perturbation
Measurement: gene expression by L1000 assay

Increased expression (1000):
CNRIP1, HSPA1A, FOXO4, NCK2, P4HA2, HMOX1, DNAJB2, DSG2, GCC2, GOLGB1, NUCB2, NUDT9, INTS3, IGFBP3, SYF2, NANOS3, ABHD4, LRP10, TMEM59, PIK3R3, ST6GALNAC2, PROS1, GABARAP, CALCOCO1, TM9SF2,
ECH1, IGF2R, PKIG, PHF21A, CDIPT, SQSTM1, LPGAT1, ERBB3, HDAC5, GABARAPL1, HSPA1B, DECR1, ULK1, PBXIP1, S100A4, HOXA5, CEBPA, PRSS23, PDXDC1, E2F2, CCDC28A, HMG20B, UFC1, UBQLN2, GRN,
TMEM50A, TM9SF3, ZC2HC1C, WHRN, ADI1, LMBR1L, IST1, CASP7, ATG2A, PSG2, SLC2A10, BSDC1, ATP6AP1, BAZ2B, HSPA8, PTPN6, STXBP2, ST13, PRAF2, CLN3, VAV3, PDCD4, MTCH1, SNX6, OS9,
GATA3, ZNF286A, CIRSR, AGR2, LITAF, ELAPOR1, CLTC, SARAF, ELSPBP1, ATG9A, ATP6V1E1, FOS, GPR143, RAP1GAP, FBXW4, OPRPN, HERC1, CDKN1B, IP6K1, YPEL5, FAM13B, AGBL5, KDM5A, HSD17B14, PIWIL1,
WBP1L, SCPEP1, SYNRG, TMEM94, MED23, FAT1, HECTD4, ATG14, PLXNB2, DOCK1, PRCP, SATB1, WDTC1, ATG2B, PDK2, PLEKHM2, PHF8, USP9X, ATP9A, GABARAPL2, ATOSB, OVOL2, PHIP, PUM1, PINK1,
COPB1, BANP, ORAI3, ZNF384, NCALD, SEMA5A, ATF7IP2, SKIC2, GOLPH3L, RBM22, QPRT, RB1CC1, GDPD5, ZNF292, LRRC41, BAG6, BNIP3L, ITFG1, CYP39A1, KLHL25, HSPB1, DNAL4, ARFIP2, EP300, SLC1A6,
RETREG2, MMAB, RABEP2, MYLK, MAP7, PBLD, RANBP10, VAT1, ASPM, MINDY1, CCL22, GSDMB, SNW1, ATG13, GALNS, GBP2, PHKA1, TERF2IP, CDKL3, COPG1, SETD1A, FDXR, APOL1, NUMA1, TRAK2,
ZNF638, ADAM7, OFD1, TSPY2, APBB1, HNF4G, VPS39, TCF25, RGL2, PNPLA2, PLEKHS1, DYRK1B, DAZAP2, ZNF446, TDRD1, CYP2C19, TCF15, ERO1B, ALAS1, SIK2, PLA2G4C, MFGE8, DHX40, SHC2, MXD4,
LAMP1, MAN2B2, ART4, SOX30, STX5, CBFA2T2, CACFD1, CNNM2, NUP133, ADAR, GRHL2, EXOC3, COPB2, SYNE2, DDB2, GRAMD1C, OSBPL2, VPS4B, SEC24B, PPME1, WIF1, MROH9, PTOV1, COL2A1, ACTMAP,
GAA, CEP162, PLA1A, NOTCH1, TSGA10, FAM53C, ZNF536, NBR1, BCO1, BMX, ZMIZ1, DNAI4, SMIM29, TRIM62, P4HA1, ARMCX3, CYP24A1, CTF1, MAP2K5, ABCA5, HDLBP, CPEB3, ZSWIM8, INPPL1, RGPD8,
MBTPS1, CTSA, DNAJB4, DAB2, OSBPL9, SLC49A3, CALCOCO2, DENND2A, SPATA31C1, NADSYN1, DEFB126, CRISP1, TTLL10, GIGYF2, MMP3, CCNB2, IGF1R, ROPN1B, GCM1, UBE2H, RBMXL2, SLC44A1, PLEKHG6, TSC1, STIM1,
CD1B, RSF1, MARF1, MCOLN3, SSR4, MCCC1, SPAG7, LDHAL6B, ZC3H11B, ARHGEF12, STAT2, NOP53, VPS9D1, SULT1E1, CDK13, VWA5A, NKX2-2, UBE4B, SLAMF1, DNALI1, BICRA, PLCD1, CYP4F12, TENT2, ZNF219,
PERP, VPS35L, EDDM3A, PSG4, JHY, USP47, MYO7A, HOXA3, NYNRIN, MAN2B1, MARCHF8, XCR1, EPPIN, MAGEB4, ARHGAP17, STON1-GTF2A1L, RIOK3, DTX4, LALBA, HTR6, BTN2A2, GUCY2C, MMRN2, RRAGC, AMOT,
UNC45A, NPHS1, FAM168A, QARS1, EFNA1, C6orf89, ACBD3, MBD1, PIK3C3, KDM4A, DNAJA4, IFNG, MMP25, EFHC1, DDOST, FXYD3, MAGEB3, PCM1, CXXC4, DNAJB1, MAP3K12, CTDSP1, SLC30A3, ARL8B, FASLG,
ERCC5, SF3B2, UBE2L6, OXTR, KIF3B, WRNIP1, EIF3L, KLRC4, MLYCD, ADAM2, CLCN3, GAK, ARMCX5-GPRASP2, FAM193A, PI4KB, RMC1, OPLAH, MYO6, OGA, HOXA1, FIG4, AP4E1, AAMDC, CYTH2, DAPK2,
NPFFR1, KIAA0232, BCAS1, NGFR, IL21R, REPS1, PCBP3, DMRT1, MAPRE2, TSKU, TMUB2, RUFY1, PPFIBP2, ZNF862, UPK1B, PABPC3, CYB5R3, CNPY3, CENPE, CDC25B, BCORL1, WIPI2, TMEM144, PIK3C2B, ARID3A,
SLC35E2B, PSG5, APH1B, GTF2I, TRIP11, MAGED2, RBM23, GP6, ITGAV, UBQLN3, PTPN7, ABCG1, KLHDC10, MYRIP, SPINK1, OSER1, SLC12A7, ZFYVE26, MAGEH1, MNX1, TP53BP1, MFSD6, SLC5A3, NUCB1, KIR3DL3,
AKAP17A, RALGDS, FAM174B, TBC1D3G, ARID4B, CD22, LNX1, MINPP1, LHCGR, POF1B, HRK, EZH1, TRIM11, ROM1, IFNA2, GTSE1, TCIRG1, PLXND1, DENND4C, COG4, HSD3B1, SLCO1A2, FABP3, ASB8, BRD8,
HSPH1, CASP9, LGSN, KEAP1, ITM2C, UBE2Q1, ZNF345, RNF186, SDCBP, PI4KA, TBC1D2B, POU4F2, WIPF2, CD226, AP1G1, HECTD3, HDAC1, MAGEA8, AFTPH, AGO4, RAB5B, ZCCHC2, DDX42, HELZ, PSG3,
MYL6B, GRIA1, KCTD7, SPACA1, DPF2, YY1AP1, TP53AIP1, CFTR, NCOA6, VPS41, LRRC1, MYLIP, TRIP12, ZNF214, CHD4, VIPAS39, CLBA1, DHX32, PYHIN1, LMBRD1, MED13, ITM2B, LOC128125814, UPK3B, TMBIM6,
DDB1, SLC2A1, MUC13, DDX25, DOP1A, PPP1R16B, BPGM, KIDINS220, PLCG2, NLRP4, RNF103, FKBP6, PADI2, H2AC25, TSG101, PZP, SLC2A4, TAB2, RCN1, UBXN7, NR3C1, GFM1, INO80B, KDM6B, NINL,
ATP8B3, SLC28A2, CALU, SEC24C, ZBTB33, ANXA11, PGAP1, DRD1, TCTN1, KLHL4, GNS, CTAGE1, MLNR, FAXDC2, SPINT4, VGLL1, ULBP2, CRISP2, JAM3, BPTF, CLDN14, TMEM212, B3GALT4, H1-5, ZNF358,
FABP2, ANO1, PAMR1, SYT12, RNF32, CCDC181, KCND1, KLK15, IL1RAPL2, COL21A1, ZFHX3, ABCD2, ZNF362, UNC50, DLX4, TECPR2, MON1B, RAB13, ERBB2, TAF7L, SAP130, TIMP2, HEXA, PRR11, PSMD4,
RIPPLY3, PLEKHF1, PPP1R3A, PPP1R9A, SLC25A31, S1PR5, N4BP3, KCNJ2, ARHGEF7, BTNL2, UPK1A, STX12, SFXN3, ZKSCAN4, HSP90B1, CD5L, CYSLTR2, LPAR4, DOK2, TFAP2C, ZNF585B, NR0B1, PXDC1, CDH9, TCP11,
MAPKBP1, DKK3, PHF3, TRAK1, DCAF11, C2CD3, NFE2L1, GPR25, FOXD2, NSUN7, ADGB, EGFL6, GFPT1, TAS2R7, NR6A1, CUL7, PACS1, MEGF8, NMBR, LMF2, RALA, MICALL2, SPACA9, VPS11, USP48,
PLA2R1, CRYBA1, USP53, DCAF8, INPP5K, RPS27L, PRKCSH, TRIM49D2, NRG2, RETREG3, ATP6V1H, ZNF112, NPC1, IRS4, SEC24A, ZNF660-ZNF197, OR1G1, TBC1D22A, OVGP1, KDM5B, ANKS1B, GCC1, ULBP1, DNASE2B, SLC35A1,
N4BP2L1, CARMIL1, MORC1, FOXJ2, ARID5A, WDR26, USP29, EMC10, PI4K2A, CALHM2, ANKRD40CL, NRDE2, DDR2, PLA2G6, BRS3, MDM2, DNASE1L3, WSCD1, SNRNP200, NXF2B, NOMO3, TMEM8B, RND2, SLITRK2, UBA52,
MAP1LC3B, WNT11, ADARB2, KLHL24, KCNJ10, ROCK1, CLEC1A, SLC29A3, FBXO42, MNT, FXR1, PFKFB4, RAB1B, HSFX2, CXCL6, ABCB6, HERC2, CCDC7, FBLN2, ELF5, TIGD6, OPTN, DNAJC12, MBD5, IDUA,
OR7A10, P2RY10, CD160, UGT2B10, RBM5, OSBP, RANBP17, GPX5, OR7A5, PNRC1, FUZ, TPM1, ACE, EDDM3B, IFIH1, MSI1, REC8, DGAT1, ALG12, HID1, FURIN, MOSPD2, NDRG1, ZXDB, UGT2B15,
SYNM, GLP2R, PHF1, NPY5R, PDIA3, DCAF6, OR7C2, SPATA7, SGSM2, SRP14, DNAI1, SYNPO2, LMO1, HRH4, PCBD1, WIPI1, SIRT2, MKI67, FAM117A, TAS2R10, RBM6, CEL, MYCT1, COX7A1, POGZ,
LETMD1, MMUT, UBR2, TSPYL2, LPA, GPATCH2L, PRKN, PIK3C2G, PHKG2, HADHB, EFEMP2, TSPAN15, LRRC49, KEL, CUTA, NPHP1, ERN2, WDR44, COPA, CSTPP1, CFAP68, GDPD3, TTC17, CLEC4M, SSUH2,
RFX3, ACOXL, DRC3, ADGRG1, RAG2, CSN1S1, PIP5K1C, MCF2L2, ADGRG6, EFNB3, DIAPH3, KCNK1, UBE2C, ING4, H2BC21, NPBWR2, MYO1D, B4GAT1, YIPF6, DNAH7, HS1BP3, ELF4, RUNX3, GTF3C3, APOD,
PLCB4, OR51E2, LRCH4, IL26, HAUS2, PAOX, EML1, TFAP2A, C1QL1, SP140L, SCCPDH, YBX2, CCDC92, INHA, OR2J2, EXOC6B, UBR4, MADD, GPX4, ZNF613, SMARCC2, TRIM45, TACR1, GRINA, ARMCX6,
NIPBL, PSG6, SNTG1, HPS1, NPIPB4, ZCCHC14, TTC33, G6PC2, CD8B, TBC1D22B, SAGE1, POPDC2, PNLIPRP2, TNKS2, BECN1, SMPD3, VPS50, ZNF711, RRH, DENND2D, SUN2, HGSNAT, TAS2R9, ZNF184, SLCO5A1,
VHL, NISCH, KCNJ13, DYNC1LI2, CFAP43, INSR, STAU1, TNKS, HHAT, OR3A2, KAZN, CCDC186, HSPB3, MBNL3, ACSBG2, TUT7, TACR2, CRELD2, LAMA5, CRX, ITGB3, REM1, ANKZF1, TEX14, GAB2,
IKZF3, VEZF1, CORT, CYB5R2, VPS13C, GNAI2, YIPF3, TRIM68, ACTL8, ZNF267, RPS6KA5, PLA2G2F, IMPG1, CYFIP2, NUPR1, INPP5B, TAAR5, PIGT, MVB12B, TOB1, TRIM8, CTSV, ATP5MC2, GABRP, CNTN6,
SLC11A2, GNL1, WNT4, SNX3, RAB17, MYH15, WIPF1, ZNF80, ZBTB44, GALNT12, TEAD3, CHST1, TRANK1, MYL6, SAP30L, DNASE2, CYP19A1, MBTD1, FBXO31, EIF4A2, BRWD1, CSP2, CDY1, HOXD13, GLG1,
GOLPH3, ZNF460, FAM110D, SAMD9, MSRA, RAB15, ZNF510, ANGPTL2, HSPA6, UCP2, SIM1, PROZ, TDRD3, PGPEP1, NAIP, CREBBP, DRC9, HSD17B2, S100G, SCRN3, MKRN1, HEXIM1, ELOA2, PSG7, MARK4,
PLXNB3, SLC22A1, LAMP2, DDX4, SYT13, EDA, APLP1, COL19A1, MBNL2, TMLHE, GNRH1, NR1I3, INSL5, NCAPD2, GJC2, ZNF157, NAV2, NLGN3, RCOR1, CAPN9, DRC4, SPATA6L, PCDHGB5, RAVER2, BDKRB2,
MAP2K6, COL4A4, KDM2A, KIR2DL5A, BRINP3, ARAP1, STAG3, GNAT3, ZBBX, BBS9, GSTZ1, ENTPD2, EFNB1, GUCA1ANB-GUCA1A, ARFGAP1, SERINC3, TRPV5, SLC2A11, IP6K2, SETDB1, THBS3, FAM13C, LOC124900388, POC1B-GALNT4, TAS2R16

Decreased expression (1000):
POLE2, RUVBL1, MYBL2, CYCS, MYC, TSEN2, PSMG1, MRPL12, TMEM109, PYGL, CD320, C1QBP, ABCE1, PYCR1, IER3, INPP4B, CCDC86, CDK4, PAFAH1B3, EBNA1BP2, ELOVL6, RPIA, DUSP4, RRS1, ADRB2,
NOP16, BCS1L, MRTO4, TIPIN, PCNA, FABP5, SRMS, BYSL, NME1, ENOPH1, PUS7, NUP93, ACOT9, DPH2, POLR1G, ENTR1, PDSS1, ZNF274, MAK16, CDC45, UCHL5, MCM3, DCTD, FAM216A, FOSL1,
TIMM23, IPO4, ACOD1, PFAS, CENPX, PLEKHJ1, MCM10, PUS1, EIF2B3, DUSP6, POLR3K, GRPEL1, PWP2, SLC25A32, RABEPK, DDIT4, MTFR1, NXT1, GINS2, PAM16, SNRNP25, GCSH, RIOX2, MRPS2, DCK,
SPRY4, COTL1, MRPL16, PRPF4, WDR77, SIGMAR1, TIMM9, NHP2, CISD1, PAK1IP1, PPRC1, PSME3, NPR2, WDR12, OXLD1, TRAP1, AIMP2, DUS1L, CCND3, PRMT1, MRPL3, RXYLT1, RPP40, PRMT3, FXN,
POLE3, EZH2, TMEM126B, PRMT5, FTSJ1, CLN6, COASY, SPOUT1, RSU1, URB2, RRP9, TOMM40, DKC1, OGFOD1, PFN1, DNTTIP2, G3BP1, TIMM8B, TOE1, TIPARP, POP5, EEF1E1, METTL1, PPARG, NUP85,
NLRP2B, NLE1, CFAP298, HAUS7, DCTPP1, CDC6, BRIX1, MCUR1, UBIAD1, MRPL58, COA4, SLC35F2, GTPBP3, SURF2, MRPL4, TRAPPC4, WDR74, WDR43, MRPS7, PAICS, LSM6, GART, SLC37A4, LOC128966622, NAE1,
MCM6, IFRD2, SLC5A6, TRIP13, TNFRSF12A, NOP56, STUB1, NT5DC2, HEATR1, NCLN, SPPL2A, TTC27, MRPL39, NAMPT, CBR1, UBE2N, TUBG1, SRSF2, HMGCS1, NFKBIA, POLG2, EREG, LBHD1, MTHFD1, AARSD1,
PREB, SLC25A10, SMYD2, PSMC3IP, ITGAE, ETV4, GLRX2, NOL11, RFC4, ADSL, TFB1M, NDUFAF1, GPS1, SELENOT, FEN1, TRMT61B, PNO1, TRMT11, MIS18A, PA2G4, NFIL3, CUTC, TTC4, DLAT, RPA3,
ISOC1, RMI1, CTPS1, EIF4E, CDCA4, POP7, RRP1B, SRSF3, HEATR3, GEMIN4, TEFM, CRLF3, BCAP29, PARP1, TFB2M, TK1, NOLC1, WDR18, PGAM4, EXOSC5, ADISSP, MTPAP, THUMPD2, CENPU, PSRC1,
CLPP, GTF2A2, DSCC1, MAPKAP1, BOP1, TXNDC9, DSN1, PCYT2, FASTKD3, TIMM8A, GNL3, PAGR1, MAD2L1, MAT2A, AK4, COQ2, UBE2G2, SDAD1, PARP2, COQ4, AMDHD2, LSM7, POLA2, DONSON, ITGA6,
OIP5, BZW2, PYCR3, FCN1, IRAK1, GRWD1, RFC3, HSPA14, SYPL1, NTAQ1, RNPS1, MRPL42, SH3D19, POLR2I, ICAM3, EIF5, RIOX1, UTP6, DDX56, NPM3, GPN3, SNRPD2, EMC6, EIPR1, PUM3,
THOC7, NAA10, PSMA3, ASL, LBR, UNG, DPM2, ATP5MC1, ALG3, ZNF593, RWDD2B, HMOX2, GINS1, KLF2, INSIG1, NME6, DNMT1, TMX1, NIP7, SLC39A4, MRPL15, NOC3L, RFC5, AGMAT, HMGA2,
POLR2D, GADD45GIP1, NDC1, TRA2B, NDUFAF4, TOR1A, ERCC2, PYDC1, SDHAF3, LIPT1, AK8, PDF, SUV39H1, CILP, IMP4, ERAL1, NAA15, CYREN, GET3, GMFB, MRPS16, IARS1, DTYMK, GLRX, HEMK2,
LRP8, LSM4, RFC2, MLST8, GMPPB, ACY1, HNRNPAB, DAZAP1, NAT10, NSMCE4A, INTS12, IFI30, DTL, NCS1, GTF2E2, IFITM3, SERPINB1, CHAF1B, NDUFB6, GEMIN2, NEDD4, CDC25A, WDR3, UPP1, MTERF3,
ENDOG, GINS4, EIF2S1, IL4R, AUNIP, FAAP100, ANXA7, TOMM6, LRRC20, AVEN, POLR2H, MYCBP, TMEM38B, RRP15, MRPL35, JPT1, TMEM267, SCML2, SMYD5, UBA5, SPRY2, TMEM185B, YWHAH, FAH, VCAN,
SRSF7, EXOSC2, DBF4, YRDC, TSC22D3, PPY, TMX2, GPD1L, BSPRY, PPP1R14B, TCEA2, COQ3, PMPCA, HGH1, OXSM, NELFCD, P2RX5, DHFR, NOC2L, PSTPIP2, DBR1, TMEM147, PAQR4, DNM1, SNRPB,
PCDHB11, ATP5F1D, PUF60, PMS1, APOO, LCMT2, POMK, CCDC59, ASB6, TLR2, CAPN15, GRB2, SLC2A6, PALB2, PNPO, NELFB, KYAT1, ANXA3, SSBP1, NOL8, HACD1, MRPS17, TIMM10, TBCCD1, PDCD5,
FJX1, QTRT2, RRP7A, PAXIP1, TWNK, NOP2, COMMD10, TCFL5, RSAD1, ATAD3A, RAP1GDS1, NDFIP1, GCHFR, RUVBL2, SDHB, NUP205, NUP54, IDI1, AK6, PLGRKT, TBL3, COG2, HSD17B10, NUDT15, DHRS7,
MPHOSPH6, SNRPA1, CKLF-CMTM1, ALG6, PFDN2, MRPL46, PPCDC, STOML2, MECR, ASB13, PSMB3, LOC124905557, MRGBP, TEAD4, DNPH1, NAA35, PSMD12, CNN2, BCCIP, SAE1, TIMM13, TAF9, FKBP5, TEX10, IMPDH1,
COMMD8, EXOSC8, SGK1, EXOSC9, MCM5, GRSF1, HNRNPDL, FPGS, POLR1D, TIMM44, ERH, DNAJC9, SS18L2, COA7, FGFBP1, TGFBR2, SETMAR, ASNS, DIMT1, AURKB, ECI1, NOC4L, NIT2, NARS2, TUBA3E,
SNRPF, LYRM4, DDX18, PTCD3, POLR2K, SLC43A1, MRPL17, PALS2, SKIC8, APEH, TAF1A, SMARCA4, KIFBP, LAMTOR2, GEMIN6, VBP1, TMEM33, PIGF, TCOF1, NOL7, ADGRA3, PTS, POLD2, SEH1L, DHRS11,
SRPRB, MCM4, NAV3, MTRR, CNBP, SDHD, DOLK, SLIRP, VASP, ZBTB24, ETV1, GCDH, CENPS-CORT, ABCF2, DDX39A, PHC2, PEX3, COLGALT1, NOP10, U2SURP, PRPF38B, CEP83, GAR1, TASOR2, CCNA2,
POLR1E, UMPS, ABT1, TSR1, AK2, ATL2, CASP3, VRK1, MOGAT2, ANTKMT, ACTR3B, MAP2K1, ERO1A, MSTO1, MRPS34, ETV5, MFHAS1, GFPT2, USP39, EMG1, SUMF2, PPM1G, ERCC6L, NDUFAF3, MAPK9,
PTPN12, COL4A1, LYRM1, DUSP5, ANXA2, CCT5, ARHGDIA, MCM7, HLA-DRB4, KCTD5, LYZ, SINHCAF, SNUPN, RHOT2, PRKAA1, ARMC6, MED21, GTPBP8, CEBPD, DCPS, SPRY1, RPL39L, GADD45B, RBFOX1, POLR3G,
DHODH, MAP3K6, EIF4EBP1, FARSA, HMBS, POGK, ITPA, DRAP1, PDCD2, B3GNT2, LMNB1, ACLY, CEP170, HMGN4, GTPBP6, SET, RHBDF2, ACTL6A, DDX28, NDUFB2, MAPKAPK3, PITPNC1, GALP, PPA1, TMEM43,
TMA16, TTLL12, SUZ12, NQO2, TUBA4A, PRDM1, POLDIP2, AGPAT5, SLC25A11, QTRT1, ZWILCH, ALDH1B1, SLC43A3, EEF2KMT, EMP1, NOAZFP, SYNCRIP, ITGB5, CD33, UBE2K, HDAC2, LIAS, AP3M2, UQCRFS1, PLSCR1,
AP1AR, EGR1, COPS6, AKAP12, CALB2, MRPS35, LRRC40, DCAF17, HNRNPF, ELAVL1, CLPX, PSMD6, TMEM177, YARS1, BICD2, ANAPC10, AASDHPPT, SNU13, TEDC2, VRK2, SLC20A1, MID1IP1, NUP62, NT5C, CETN3,
CAAP1, RNASE7, OSGEP, TMCO6, OGFRL1, STOML1, PRR7, HIGD1A, CARM1, ARL4A, DNAAF5, SEPHS1, DFFB, REXO2, HDHD5, CGREF1, SNX10, TCTA, SQOR, SPCS3, MDN1, AIDA, SRBD1, DMAP1, RBM14-RBM4,
CSE1L, TFDP1, KANK1, RNASEH2A, GTPBP4, BHLHE40, SMURF2, TMEM243, DHX35, SLC1A3, RITA1, RPS6KA3, LETM1, TARBP1, FKBP3, MKKS, STAC, POLD1, TSR3, PGRMC1, SLC25A15, UBE2NL, ALG9, TMEM14A, APRT,
LSM3, CEBPG, TRIM27, NME4, SRRD, SCML1, UCHL3, PSME2, SYK, WDR4, MAPK1IP1L, SFXN1, KRT81, CDC7, MTCH2, PSMD5, AFG2B, SNAI2, CENPM, SAC3D1, VMP1, LRFN4, DCBLD2, FARS2, APEX1,
MELK, HPCAL1, SLC27A5, DDX10, ZBTB35, NUFIP1, MIIP, NSDHL, JMJD4, TUBB4B, POLR1F, MRPS15, ATP6V0B, TRMT2A, HNRNPD, UBE2V2, DUT, MRPL44, ALG5, VSNL1, TICAM1, PGC, LIF, ZPR1, RAN,
NDUFA7, TMEM164, ACYP1, GTF3A, STK25, ZNF552, MTG1, FN3KRP, CCT6A, MRPS33, YEATS4, NTHL1, MSH2, SLC25A13, TMEM160, MRPS18A, RPH3A, DGUOK, YARS2, MCFD2, AP1S1, SLC25A2, CDC23, UTP3, WRAP53,
PRPF31, RRN3, ZFP36, CNOT9, MRS2, RPS6KA1, ASDURF, POLR3E, FLVCR2, TIMCC, ARF6, PSMA4, DVL1, ACSS3, RHOB, ARMCX5, HSPBAP1, ISOC2, SRSF10, TTI1, RPRD1A, MTAP, PRPF19, GATC, MEA1,
NINJ2, RPUSD2, WSB2, MRPL34, RPL35, DSE, HAT1, MTHFD2, ZNHIT3, HARS1, IFITM2, PLAT, MCUB, LY86, AARS1, PHLDA2, HNRNPK, ALDH1A3, TOR3A, CHST10, PSMD14, ANAPC15, HDHD3, CTBP1, GLMN,
LOC102724023, ZMYND11, HSPBP1, SMTN, RIDA, MRPS31, ELAC2, ITGB2, SLC2A4RG, CHMP6, ARMC8, PRKAR2A, CHEK1, BCAT1, UBE3C, RPAIN, RCL1, CDC42, B3GAT3, UBXN8, MOK, TUBA1C, MRPS22, TRIB3, BZW1,
SECISBP2, POLRMT, CHAF1A, IARS2, DDX46, TARS1, VARS1, NEK4, TACC3, SSNA1, LAS1L, MLXIPL, EMC8, SMAGP, SDR39U1, PPID, TTI2, SRD5A1, POLA1, OXCT1, ASF1B, RPAP1, HAX1, PRPS1L1, FZD7,
MEMO1, MAPKAPK5, TUBGCP4, GSTO1, SNRPG, TTC12, CSTA, HRAS, MRM2, BID, RPS6KB2, TMEM14B, ARPC1B, GSK3B, SNX11, BAG2, SCARB1, SNRNP40, HSD17B8, SMN2, MAP3K14, MEFV, DECR2, LRRC17, NOL3,
FSTL3, MCAT, ADAMTS1, ACTN1, MT1X, ZNF747, ZWINT, KNOP1, CCNL1, DUS4L, FXYD5, OXA1L, PDCL3, TUBA1B, HTD2, TRAPPC12, LRRC59, XPO4, EIF2B1, DUSP12, SDC1, NUDT6, KRR1, SRSF6, USP1,
SLC6A15, OGG1, ZNF207, TGDS, PPP2R2A, TIMM17A, LSM2, GRB10, ABHD14A, CSK, ATP5MF, SMIM44, UBA3, GMDS, ORMDL2, MRM1, FLAD1, AHR, RPF1, ZNHIT2, ZNF528, AKAP11, RGS2, C1GALT1, TRMU,
TMEM50B, TLCD3A, NUP155, TMEM123, SLC19A1, LDLR, UROS, WTAP, TMEM204, LILRA6, ITGA4, PLEK2, CYTH1, ATG7, SNRPE, UTP18, CCT7, SACS, DNA2, PCCB, CDC20, CSRP1, EPRS1, ATP5F1C, TIAM1
